Organism: Homo sapiens
Source: Enrichr library RNAseq Automatic GEO Signatures Human
Set type: genes differentially expressed between conditions of a GEO RNA-seq study

Up-regulated or higher (250):
FLCN, CDKN2D, PITPNM1, ATG9A, CDC42EP1, RITA1, USP36, APRT, FBXW5, SLC38A10, BCAR1, ADISSP, CIC, MOGS, EEF2, PGAP6, NBEAL2, TUBB2A, ABCA3, HIC2, SUN2, GLB1L2, SLC35H1, LRRC45, ZNF276,
CSNK1E, SUV39H1, ILRUN, RBM38, ZDHHC18, TNPO2, PPP1R16A, MGRN1, SLC36A1, AUP1, KLF16, SAMD4B, IQCE, DEAF1, RELA, FAM174C, MAFK, MEX3A, CDR2L, LRRC8A, FAM222A, MAPK15, NKX2-5, CBX6, FOXM1,
CCDC85B, ZNF703, RPL18A, TRAF4, BTBD6, ZNF768, DGKZ, TXLNA, MAML1, EPHB4, COL6A1, SMG5, RAPGEF1, GIT1, SLC25A39, ZNF358, ZNF48, MT-ND2, CTXN1, EIF3I, RABL6, MAST2, UQCC3, NADK, CAPN15,
TBC1D10B, DMPK, RNPEPL1, SLC25A6, PKN1, NOP53, DOHH, PLXNB2, COL4A2, SLC43A2, SHMT2, KIF1C, ZNF598, MFSD12, FASTK, SLC7A5, KANSL3, RPUSD1, BAP1, STK35, NR6A1, FURIN, MAP7D1, ORAI2, C2CD2L,
NBL1, DVL1, NDUFV1, ENTREP3, RACK1, MTA1, KDM4B, GPAT4, HCFC1, CCDC85C, PTDSS2, PELP1, SBF1, E2F1, SLC75A1, NELFB, SRF, CEP89, DAG1, FBRSL1, FAM131A, BCR, ZNF592, FBRS, KIAA1549,
CTDNEP1, KLC2, CEP170B, GTPBP1, ENDOG, TMUB1, PLEKHJ1, MRPL41, EMD, GOLGA2P7, TPRN, SSBP4, SPRYD3, CSK, ZBTB7B, CDH24, PDXP, MAF1, REXO1, VPS4A, IPO4, PLCB3, RUSC1, SIX2, NDRG1,
FBXL19, XPO6, HMOX1, GNB1L, GGA1, AXIN1, NCOR2, SPATA2, SELENON, CHPF2, ZBTB7A, PSKH1, TTLL12, SGSM3, REEP2, ORMDL3, EPN1, VASH1, SAMD1, RFNG, ITPK1, SLC10A3, VPS28, ERC1, PITX1,
HSF1, H1-10, LRFN4, TMEM259, NAT14, HOXB9, SLC2A4RG, TST, PPP1R15A, ZNF672, PHETA1, SLC6A8, ANKRD9, SLC4A2, KLHL21, DOT1L, RP11-2C24.9, MAP2K2, PRR14, TMEM250, FBXW9, SOX12, SLC33A2, NOP9, SCRIB,
ACADVL, RAB36, PIGQ, RETREG3, PPP1R37, ZDHHC8, MKNK2, MCRIP2, PPDPF, CNOT12, CABIN1, MBD6, NR2F2, CFAP119, VPS37B, MAPK8IP1, CCDC137, MAZ, KIAA2013, POLG, IFRD2, ATAD3B, MARK2, ERF, CLUH,
NACC1, TADA2B, DLG4, RNF40, PPM1F, GIGYF1, POM121C, STK11, SCAF1, COASY, MTSS2, ZSWIM9, ZNF316, PLAGL2, CLBA1, ZNF74, PPP1R12C, HES4, UBXN11, DUSP8, EEIG1, DYNC2I2, TRAF7, PCNX3, DUSP7

Down-regulated or lower (250):
ABHD10 ABHD14B ABI1 ACAT2 ACOX1 ACTL6A ACTR10 ADD3 ADH5 AGFG1 ALDH1A2 ANXA7 ARL6IP1 ARL6IP5 ARL8B ARMCX5 ARPC3 ARPC5 AS3MT ASB3 ASNS ATG4A ATP5F1C ATP5PB ATP6AP2
ATP6V1D B2M BEX2 BEX4 BMI1 BPNT2 C1D C1orf52 C4orf46 C5orf15 CA2 CACYBP CALCB CALM2 CAPZA1 CBFB CCND1 CCT2 CCT4 CCT8 CD164 CDC42 CDCA7L CEP20 CFL2
CHTOP CIAO2A CLIC4 CNBP CNIH1 CNN3 CNOT7 COPS3 COPS4 COPS5 COPS8 CPNE3 CPVL CTNNB1 CYB5B DCK DCTN4 DCUN1D5 DDX47 DEGS1 DERA DNAJA2 DR1 DYNC1I2 EIF4E
EIF4G2 EMC4 ERLIN2 FCF1 FDX1 G3BP1 GALNT1 GATA6 GCSH GDE1 GDI2 GET1 GFM1 GHITM GLRX3 GLUD1 GMFB GNG12 GNPNAT1 GSTCD HACD3 HACL1 HDDC2 HIGD1A HMGA2
HMGB1 HMGN3 HOXA10 HPF1 HSBP1 HSD17B12 HSD17B4 IDH1 IFNGR1 ITM2B KIFAP3 LAMP2 LDHA LDHB LEPROT LIPA LMBR1 LRRC8B MAD2L1 MARCKS MCU MMADHC MMD MOCS2 MORF4L1
MTFR1 MTHFD2 MTPN MZT1 NAA20 NCKAP1 NCOA4 NDFIP2 NFU1 NIPSNAP3A NOL11 NRAS NSF NSL1 NUP37 NUP43 NUP54 OAT OCIAD1 ORC5 OXCT1 P4HA1 PCMT1 PCNA PCTP
PDCL PERP PFN2 PGM2 PGRMC1 PHF6 PIGK PNO1 POLR2K PPA2 PPP1CB PPP1CC PPP1R2 PPP2CB PPP3R1 PRDX3 PRIM2 PRKAR1A PRPSAP2 PRTFDC1 PSAT1 PSMA2 PSMA4 PSMA6 PSMD10
PSMD6 PYURF RAB10 RAB11A RAB1A RAP1A RAP1B RBBP7 RBM3 RCN2 RHEB RNF139 RPL9 RPS3A SAR1A SAR1B SCARB2 SDCBP SDE2 SDHB SDHD SELENOF SELENOT SEPHS2 SERINC1
SFXN1 SHISA2 SINHCAF SKIC8 SLAIN1 SLC16A1 SLC30A6 SLC35G1 SLC44A1 SLC71A1 SLC9A6 SNAP23 SRP9 SRSF3 SSBP1 STARD3NL STX12 SUMO2 TAF9B TDG TERF2IP TFAM TIMMDC1 TM7SF3 TMCO1
TMED10 TMED2 TMED7 TMEM14A TMEM237 TMEM59 TPD52 TPM3 TRA2B TRIP13 TSPAN13 TSPAN6 TUSC3 UBA2 UBE2D3 UBE2E1 UGCG VAPA VDAC1 WDR12 WDR3 YPEL5 YWHAQ YWHAZ ZDHHC20

Gene set: Rnaseq Hek293 Chtop Knockdown GSE113952 1
Study: GSE113952
